CPC018 HEPG2 6H-guanabenz acetate-10.0
Homo sapiens, Enrichr library LINCS L1000 Chem Pert

Set type: genes differentially expressed after treatment with a drug or compound
Resource: https://clue.io/

Up-regulated or higher (56):
ACTB, AOX1, ASCL1, C1orf54, CD63, CNDP2, COL4A3, CPNE6, CRTAP, CRYGB, CRYGC, DBI, DICER1, DNAH3, DTX2, DUSP6, EPS8, FOXI1, GLO1, GUF1, H2BC8, HTR5A, IDH3B, IFNW1, IGF2R,
IGFALS, IL16, IPO9, ITGA1, ITGA10, KCNJ5, KIAA0753, KTN1, LRPAP1, MACF1, MPZL1, NPBWR2, PAFAH1B3, PATJ, PAX8, PBX1, PCLAF, PMP22, PRR5, RAB11FIP2, RANBP9, RRP1B, SNHG20, TAPBPL, TCP10L,
TFCP2, TM4SF1, TMEM177, YIPF1, ZNF821, ZNF83

Down-regulated or lower (17):
- ARHGAP35 (Rho GTPase activating protein 35)
- ATP2B1 (ATPase plasma membrane Ca2+ transporting 1)
- ATP8B2 (ATPase phospholipid transporting 8B2)
- BNC2 (basonuclin zinc finger protein 2)
- BTBD3 (BTB domain containing 3)
- CACNB1 (calcium voltage-gated channel auxiliary subunit beta 1)
- CCDC81 (coiled-coil domain containing 81)
- DPYD (dihydropyrimidine dehydrogenase)
- FOXJ2 (forkhead box J2)
- H3C11 (H3 clustered histone 11)
- HNRNPL (heterogeneous nuclear ribonucleoprotein L)
- ICMT (isoprenylcysteine carboxyl methyltransferase)
- IGFBP1 (insulin like growth factor binding protein 1)
- IKBKE (inhibitor of nuclear factor kappa B kinase subunit epsilon)
- NRSN2 (neurensin 2)
- NRTN (neurturin)
- RNH1 (ribonuclease/angiogenin inhibitor 1)
